LJP006 MCF7 3H-PF-562271-3.33
Homo sapiens, Enrichr library LINCS L1000 Chem Pert

Set type: genes differentially expressed after treatment with a drug or compound
Resource: https://clue.io/

Up-regulated or higher (43):
ACSL1, SPP1, NEFH, HYAL1, IGFBP7, CLEC4A, SULT1C2, PAM, SAT1, CD24, CDH3, PLA2G2A, THBS1, CDH1, ALDH1A1, IL1R2, NCF2, LGALS1, NUCB1, LGALS3BP, TIPARP, PRSS21, IL32, SORD, CXCL2,
KCTD12, TGFBI, MSLN, MECOM, LAPTM4B, LGR5, BTG3, CCR2, GPX3, AQP9, ETS2, A2M, GSTT1, DDIT4, MMP12, PICALM, MVP, ANXA3

Down-regulated or lower (43):
MYBL1, CD58, TCF4, DBI, C6orf62, MREG, LTF, PDE4B, GUSBP3, SLC2A10, CFD, JADE2, UBR7, ARID5B, ZCCHC14, AURKA, PPP1R10, XIST, CEBPA, RUNX3, ZHX2, H2BC8, PGGHG, PPP3CA, GATM,
EPHA3, CCNF, CREB1, ARID4B, LMO3, TNNT1, TANK, DUSP10, CRYAB, RFC5, CYB561, BAZ1A, CDC20, CITED2, SUV39H1, EIF5, CXCL12, AGAP1
